# Prader-Willi Cloud Diurnal Expenditure GSE43575 1

Organism: Mus musculus
Source: Enrichr library RNAseq Automatic GEO Signatures Mouse
Set type: genes differentially expressed between conditions of a GEO RNA-seq study

Up-regulated or higher (250):
2610008E11Rik, 9430015G10Rik, Abcg4, Abhd17a, Abhd6, AC109138.1, Acot11, Actr3b, Afap1l1, Agpat3, Ajap1, Alas2, Aldh1a1, Amot, Amy1, Ano10, Ano6, Appl2, Arap3, Arfgap1, Arglu1, Arhgef4, Ascc2, Asic1, Atmin,
Atp1a2, Atp6ap1, Axl, Bmp1, Brd7, CAAA01147332.1, Cacul1, Camk4, Carns1, Cask, Cbs, Cenatac, Cinp, Cmc1, Cog1, Coq2, Cpsf1, Crip3, Cyp2d22, Cyp4f13, Czib, Dclk3, Dele1, Dennd6b, Dgka,
Dhx29, Dido1, Dmpk, Dnajc19-ps, Dpp9, Dtx3, E4f1, Ece2, Egln1, Ehd3, Emc3, Ercc5, Erp44, Exoc6b, Faah, Fam234b, Fbh1, Fgfr3, Fhod1, Flrt3, Fnbp1l, Foxk2, Foxo3, Fxyd5, Gapvd1,
Gdap1, Gdpd3, Gins4, Git1, Gjb6, Glmn, Glt8d1, Gm12276, Gm18692, Gm45140, Gm5124, Gm5857, Gm6030, Gm6855, Gm9958, Gnao1, Gpr6, Gpr83, Gprasp1, Gripap1, Gsk3a, Gtf3c2, Ppox, Hdac10, Hectd3,
Hexa, Hif3a, Hint3, Hipk4, Hps4, Hspb6, Idua, Ift172, Impdh2-ps, Inpp5a, Inpp5e, Inppl1, Iqsec1, Itih3, Kank3, Kcnj12, Kcnj16, Kcnj9, Kcnt1, Kctd1, Kdm4a, Krt12, Ldlrad4, Lefty1, Letm2,
Lmbrd1, Lrrtm3, Ltn1, Lypd6, Maged2, Mapk12, Mapk1ip1, Mast2, Mast3, Mmachc, Mphosph8, Msantd5f10, mt-Atp8, mt-Nd4l, Mtmr4, Mycbp, Ncoa1, Ndc1, Ndn, Ndrg3, Nhlrc3, Nln, Nr1h2, Nr2f6, Nrbp2,
Nup85, Ocel1, Oga, Orc2, Ovca2, P2rx6, P2ry13, Pfkm, Pfn4, Phf24, Pip5kl1, Pitpnc1, Pitrm1, Plcd3, Plcl2, Pmm2, Pnpla6, Podn, Pofut4, Ppp1r21, Ppp1r9a, Ppp2r5d, Ppt1, Ptpdc1, Pygm,
Rbpj, Rfesd, Rgs11, Rgs6, Rnf112, Rnf169, Rnf215, Rpl30-ps9, Rspo1, Rtn4rl1, Rubcn, Sar1a, Scara3, Sdcbp2, Sergef, Serpinb8, Sft2d3, Sfxn3, Siae, Slc24a2, Slc27a1, Slc35a4, Slc35e1, Slc37a3, Slc37a4,
Slc46a1, Slc4a3, Slco1a4, Slitrk4, Smad3, St3gal3, Stk35, Stt3b, Stxbp2, Sult1a1, Susd2, Susd4, Suv39h1, Syt12, Taf8, Tchh, Tcta, Tctn3, Tex10, Timm17a, Tmem129, Tmem214, Tmem86b, Trip10, Tspan17,
Tssc4, Ttc4, Ttl, Txlng, Ubxn2a, Umps, Vamp3, Vars2, Vti1a, Whamm, Ybx2, Yif1a, Yipf6, Ywhab, Zbtb9, Zc3h11a, Zfp14, Zfp207, Zfp248, Zfp3, Zfp346, Zfp90, Zfp97, Zmym6, Zscan22

Down-regulated or lower (250):
3110053B16Rik, 4930519F09Rik, 4933416I08Rik, A330044P14RIK, Abca13, AC125149.3, AC202135.1, AC244694.1, Adam12, Adam28, Adamts19, AI481877, Atp8b4, Awat2, BC067074, Btbd35f11, C87977, C8a, C920009B18Rik, Casp4, Ccdc70, Ccl1, Cd209c, Cela2a, Ces1f,
Cfap91, CH36-169F23.5, Chrna3, Ciita, Cldn18, Clec2i, Cmah, Col14a1, Corin, Csn2, Csprs, Csta2, Cxcl13, Cxcl15, Ahrr, Cyp2c53-ps, Cyp3a13, Dcdc2c, Dcdc5, Dema1, Dhrs7l, Crp, Dnah11, Dnah12, Dnah7b,
Dnmt3a-ps1, Dpy19l2, Dsg1a, Dsg3, Dytn, Esrp1, Fam221a, Fbxw13, Fbxw20, Fcrl5, Foxd3, Gata6, Gcnt1, Gja10, Gm10323, Gm10662, GM11236, Gm11318, Gm13312, Gm14631, Gm15258, Gm15812, Gm16147, Gm16443, Gm16503,
Gm16588, Gm17027, Gm17521, Gm17847, Gm18186, Gm18466, Gm20472, Gm20831, Gm20924, Gm21244, Gm21440, Gm21638, Gm21976, Gm28136, Gm28141, Gm28330, Gm28362, Gm28685, Gm28788, Gm29110, Gm29558, Gm31571, Gm31663, Gm3176, Gm37601,
Gm42580, Gm42960, Gm43840, Gm44821, Gm4501, Gm4915, Gm5431, Gm5530, Gm5591, Gm5798, Gm5878, Gm5891, Gm6176, Gm6541, Gm7347, Gm7961, Gm8237, Gm8266, Gm8473, Gm8809, Gm8839, Gm8968, Gm904, Gm9271, Gm9599,
Gm9758, GM9818, Gm9913, Gm9920, Gpr15, Gvin-ps3, H2-M1, H2-Q4, Hrnr, Hsd3b2, Hspbap1, Ifi205, Il1rl2, Il2ra, Il5ra, Impg2, Klk1b27, Kmo, Lgr5, Lipo1, Mbl1, Mei4, Mgam2-ps, Mkrn2os, Mmrn1,
Ms4a14, Ms4a2, Muc13, Muc16, Nanog, Neurl3, Nox3, Nr1h5, Nutm2, Or10ag54, Or12j5, Or1p4, Or2a55-ps1, Or2v1, Or2y7, Or52ab8-ps1, Or52b4, Or5aq7, Patl2, Pisd-ps2, Pnliprp1, Potefam3a, Pramel3c, Pramel4, Pramel60,
Prg2, Psg21, Psg29, Pzp2, Rag2, Rbm8a2, Rbmyf9, Rgs21, Rhox4d, Ros1, RP23-78K13.3, RP24-101G17.1, RP24-370L8.11, RP24-77E13.10, Rpl9-ps6, Scgb2a2, Semg1, Serpinb2, Skint2, Slc5a4b, Slc6a19, Slc6a20b, Slco6b1, Smc1b, Sp140l1,
Sp140l2, Speer4c2, Speer4e1, Speer4e2, Spo11, Spopfm2, Srsy, Stag3, Stk33, Styxl1, Sult2a8, Tcaf2, Ticam2, Tmbim7, Tmem26, Tmem54, Tmigd3, Tmprss11b, Tmprss11f, Tmprss11g, Tnfrsf10b, Tnfrsf22, Tnip3, Trav11, Trem1,
Trim30b, Ttc29, Ttc41, Tyr, Uba1y, Ubash3a, Ubtfl1, Ugt2b38, Usp17lb, Vmn1r-ps73, Vmn1r1, Vmn1r235, Vmn2r-ps149, Vmn2r-ps54, Vmn2r10, Vmn2r104, Vmn2r42, Xlr, Zbtb42, Zfp735, Zfp773, Zfp936, Zfp957, Zfp979, Zfp981

Study: GSE43575
